# LJP007 A375 24H-GSK-1059615-3.33

Organism: Homo sapiens
Source: Enrichr library LINCS L1000 Chem Pert
Set type: genes differentially expressed after treatment with a drug or compound
Resource: https://clue.io/

Up-regulated or higher (143):
ADD3, ADGRE5, ALDH3B1, ALDOA, ANK2, AREG, ARFIP2, ARHGEF2, ASCL1, ASMTL, ATF4, ATM, B4GALT1, BAG6, BEX1, BTG1, CADPS2, CAMLG, CCDC92, CCNB1IP1, CD55, CDK19, CEACAM6, CEMIP, CHI3L1,
CLCN4, COL5A1, COPA, CRISP3, CRISPLD2, CYFIP2, DCN, DDIT3, DDR2, DNAJB2, DUSP10, DYNLT3, EEF1D, EIF4B, ERBB3, ETS2, EYA2, FADS1, FAM50A, FAT1, FGG, FOXO4, GABARAP, GFUS, GOLGB1,
GPATCH8, GPRC5A, GSPT2, GUSBP3, H1-0, H2AC6, H2BC12, H2BC12L, H2BC5, HDAC6, HDLBP, HLA-E, IGBP1, IMPDH2, ISG20, ITGBL1, ITPRID2, KCNK1, KDELR3, KDM5B, KLF5, LETMD1, LOC100272216, LONP2, LOX,
LXN, MAGED1, MID1, MOCOS, MVP, NAV2, NONO, NOP53, NPDC1, NPIPB3, NR4A2, NUPR1, OLFML3, OPHN1, OPTN, PDZD8, PIGB, PJA2, PKP2, PLAGL1, PLAT, PLCB4, PNKP, PNRC1, POLD4,
PQBP1, PRAF2, PRSS8, PTN, PYCR1, PYGL, R3HDM2, RALGDS, RPS6KA2, RRBP1, RRP12, SCD5, SEC31A, SEMA3A, SEMA3B, SERPINB4, SLC25A16, SLC6A15, SNHG32, SPINK1, STC2, STK38L, STX1A, SYT11, TBC1D8B,
TCN1, TENT5A, TGM2, TIPARP, TMC5, TMEM45A, TSC2, TTC3, UFM1, VEGFC, WDR13, WDR45, WDTC1, WIPI1, XYLT1, YPEL5, ZNF264, ZNF451

Down-regulated or lower (114):
- USP14 (ubiquitin specific peptidase 14)
- GUCY1B1 (guanylate cyclase 1 soluble subunit beta 1)
- CYTL1 (cytokine like 1)
- CTSZ (cathepsin Z)
- FABP5 (fatty acid binding protein 5)
- FCER1A (Fc epsilon receptor Ia)
- NAE1 (NEDD8 activating enzyme E1 subunit 1)
- CD36 (CD36 molecule (CD36 blood group))
- TRIM14 (tripartite motif containing 14)
- HSPH1 (heat shock protein family H (Hsp110) member 1)
- PSMA2 (proteasome 20S subunit alpha 2)
- IQGAP1 (IQ motif containing GTPase activating protein 1)
- EPB41L2 (erythrocyte membrane protein band 4.1 like 2)
- CTSC (cathepsin C)
- B4GALT5 (beta-1,4-galactosyltransferase 5)
- RBMS1 (RNA binding motif single stranded interacting protein 1)
- SORL1 (sortilin related receptor 1)
- RNF6 (ring finger protein 6)
- CDC25A (cell division cycle 25A)
- ELAVL1 (ELAV like RNA binding protein 1)
- NCAPD3 (non-SMC condensin II complex subunit D3)
- CCNA2 (cyclin A2)
- H4C3 (H4 clustered histone 3)
- CDH1 (cadherin 1)
- RBM38 (RNA binding motif protein 38)
- HSPD1 (heat shock protein family D (Hsp60) member 1)
- TCTN1 (tectonic family member 1)
- CCND3 (cyclin D3)
- HSPA1A (heat shock protein family A (Hsp70) member 1A)
- MTERF3 (mitochondrial transcription termination factor 3)
- ARHGDIA (Rho GDP dissociation inhibitor alpha)
- ZMYM2 (zinc finger MYM-type containing 2)
- NLRP2 (NLR family pyrin domain containing 2)
- ABCG2 (ATP binding cassette subfamily G member 2 (JR blood group))
- IGFBP2 (insulin like growth factor binding protein 2)
- SIVA1 (SIVA1 apoptosis inducing factor)
- LMO4 (LIM domain only 4)
- MLLT11 (MLLT11 transcription factor 7 cofactor)
- CCDC86 (coiled-coil domain containing 86)
- DPT (dermatopontin)
- PCNA (proliferating cell nuclear antigen)
- GINS2 (GINS complex subunit 2)
- TMEM70 (transmembrane protein 70)
- HPRT1 (hypoxanthine phosphoribosyltransferase 1)
- TACC1 (transforming acidic coiled-coil containing protein 1)
- CKS2 (CDC28 protein kinase regulatory subunit 2)
- COL15A1 (collagen type XV alpha 1 chain)
- AZGP1 (alpha-2-glycoprotein 1, zinc-binding)
- S100A8 (S100 calcium binding protein A8)
- S100A10 (S100 calcium binding protein A10)
- APOC1 (apolipoprotein C1)
- HSPB8 (heat shock protein family B (small) member 8)
- MAL (mal, T cell differentiation protein (MAL blood group))
- GUCY1A1 (guanylate cyclase 1 soluble subunit alpha 1)
- HSPE1 (heat shock protein family E (Hsp10) member 1)
- COX11 (cytochrome c oxidase copper chaperone COX11)
- SNX10 (sorting nexin 10)
- OIP5 (Opa interacting protein 5)
- S100A2 (S100 calcium binding protein A2)
- CDC42 (cell division cycle 42)
- TUBG1 (tubulin gamma 1)
- CACYBP (calcyclin binding protein)
- HIGD1A (HIG1 hypoxia inducible domain family member 1A)
- IFRD2 (interferon related developmental regulator 2)
- MYCBP (MYC binding protein)
- KPNA2 (karyopherin subunit alpha 2)
- LYZ (lysozyme)
- NANOG (Nanog homeobox)
- TYMS (thymidylate synthetase)
- RBM47 (RNA binding motif protein 47)
- FXYD6 (FXYD domain containing ion transport regulator 6)
- VOPP1 (VOPP1 WW domain binding protein)
- STRA13
- CYP3A5 (cytochrome P450 family 3 subfamily A member 5)
- SNRPG (small nuclear ribonucleoprotein polypeptide G)
- DCK (deoxycytidine kinase)
- ANPEP (alanyl aminopeptidase, membrane)
- TMPO (thymopoietin)
- STMN1 (stathmin 1)
- NSL1 (NSL1 component of MIS12 kinetochore complex)
- LSM5 (LSM5 homolog, U6 small nuclear RNA and mRNA degradation associated)
- PSMA4 (proteasome 20S subunit alpha 4)
- GCLM (glutamate-cysteine ligase modifier subunit)
- TMEM109 (transmembrane protein 109)
- PTGDS (prostaglandin D2 synthase)
- TRIP13 (thyroid hormone receptor interactor 13)
- SPARCL1 (SPARC like 1)
- H2AX (H2A.X variant histone)
- PGAM1 (phosphoglycerate mutase 1)
- DNAJB1 (DnaJ heat shock protein family (Hsp40) member B1)
- KRT7 (keratin 7)
- AK4 (adenylate kinase 4)
- SLC16A3 (solute carrier family 16 member 3)
- NOL11 (nucleolar protein 11)
- ACTR2 (actin related protein 2)
- ENPP2 (ectonucleotide pyrophosphatase/phosphodiesterase 2)
- PBK (PDZ binding kinase)
- CYCS (cytochrome c, somatic)
- GINS1 (GINS complex subunit 1)
- NOL3 (nucleolar protein 3)
- VCAM1 (vascular cell adhesion molecule 1)
- TWF1 (twinfilin actin binding protein 1)
- LMNB1 (lamin B1)
- CD48 (CD48 molecule)
- PRKCB (protein kinase C beta)
- KCTD12 (potassium channel tetramerization domain containing 12)
- TMX1 (thioredoxin related transmembrane protein 1)
- AMIGO2 (adhesion molecule with Ig like domain 2)
- EPHA3 (EPH receptor A3)
- PODXL (podocalyxin like)
- PEA15 (proliferation and apoptosis adaptor protein 15)
- CHORDC1 (cysteine and histidine rich domain containing 1)
- C7 (complement C7)
- BCHE (butyrylcholinesterase)
